# Pioglitazone_NCI-H2122

Organism: Homo sapiens
Source: Harmonizome dataset Tahoe Therapeutics Tahoe 100M Perturbation Atlas
Set type: drug perturbation
Association: gene-drug perturbation associations by differential expression of gene following drug perturbation
Measurement: gene expression by RNA-seq

Pioglitazone perturbation in NCI-H2122 cell line (Tahoe Therapeutics)

Increased expression (100):
PDE10A, GBE1, ITCH, MGAT5, LDHA, KRT17, ERC2, EFNA5, ERRFI1, ZFAND3, SMYD3, NAMPT, HELZ, FNDC3B, NFAT5, VMP1, AKAP9, SLC38A1, PDIA3, PTMA, NACA, PPFIBP1, SIPA1L1, FTL, CTNNA1,
CTNNB1, GPRC5A, EZR, TXNIP, GRB10, PPP1R15A, DNAJC5, DSCAM, RERE, RCOR1, PTPN12, HERC4, IFIT2, RAB1A, NF1, RAB10, CXCL8, SEC31A, ANKRD28, KIAA1217, USP53, GOLGA4, DYNC1H1, MDM2, FLNB,
ZMYM2, ERO1A, YTHDC1, COG5, RASA2, SLC7A2, SPTBN1, KDM2A, AFF1, TSC22D2, RAD23B, KIF5B, EIF1, EEF2, TPT1, LAMB3, UBR5, MAP4K4, TANK, CD2AP, GPBP1, HNRNPC, NPM1, KDM5B, ITGB1,
HNRNPDL, KMT2C, GOLGB1, AGO2, MYH9, RSAD2, PTPRM, CSNK1A1, FNDC3A, PABPC1, LNPEP, TRA2A, RNF149, B4GALT5, CD55, RBFOX2, NUMB, ARHGAP21, RBM39, ZC3HAV1, LIMCH1, LOC112694756, PCBP2, SEC24D, DSTN

Decreased expression (100):
- COL6A3 (collagen type VI alpha 3 chain)
- EGFR (epidermal growth factor receptor)
- VIM (vimentin)
- AKAP12 (A-kinase anchoring protein 12)
- HSP90AA1 (heat shock protein 90 alpha family class A member 1)
- SAMD4A (sterile alpha motif domain containing 4A)
- CD44 (CD44 molecule (IN blood group))
- MMAB (metabolism of cobalamin associated B)
- IGFBP3 (insulin like growth factor binding protein 3)
- RUNX1 (RUNX family transcription factor 1)
- LMO7 (LIM domain 7)
- FN1 (fibronectin 1)
- SLTM (SAFB like transcription modulator)
- BACE2 (beta-secretase 2)
- NALF1 (NALCN channel auxiliary factor 1)
- SERPINE1 (serpin family E member 1)
- INHBA (inhibin subunit beta A)
- SEMA3C (semaphorin 3C)
- DPYD (dihydropyrimidine dehydrogenase)
- SGIP1 (SH3GL interacting endocytic adaptor 1)
- PITPNC1 (phosphatidylinositol transfer protein cytoplasmic 1)
- FBXO11 (F-box protein 11)
- BTG1 (BTG anti-proliferation factor 1)
- ATOSA (atos homolog A)
- GAPDH (glyceraldehyde-3-phosphate dehydrogenase)
- VCL (vinculin)
- ETS1 (ETS proto-oncogene 1, transcription factor)
- MAP1B (microtubule associated protein 1B)
- ZBTB20 (zinc finger and BTB domain containing 20)
- CALD1 (caldesmon 1)
- LOX (lysyl oxidase)
- MACF1 (microtubule actin crosslinking factor 1)
- CADM1 (cell adhesion molecule 1)
- SCD (stearoyl-CoA desaturase)
- TMF1 (TATA element modulatory factor 1)
- TPM4 (tropomyosin 4)
- PRKG1 (protein kinase cGMP-dependent 1)
- SFTPA2 (surfactant protein A2)
- HDAC9 (histone deacetylase 9)
- TMEM165 (transmembrane protein 165)
- KIRREL1 (kirre like nephrin family adhesion molecule 1)
- ETNK1 (ethanolamine kinase 1)
- DENND5B (DENN domain containing 5B)
- DST (dystonin)
- EXT1 (exostosin glycosyltransferase 1)
- NAP1L1 (nucleosome assembly protein 1 like 1)
- ARFGEF3 (ARFGEF family member 3)
- HIVEP3 (HIVEP zinc finger 3)
- GPC6 (glypican 6)
- FRMD5 (FERM domain containing 5)
- AGAP1 (ArfGAP with GTPase domain, ankyrin repeat and PH domain 1)
- PPP2R5E (protein phosphatase 2 regulatory subunit B'epsilon)
- PRELID2 (PRELI domain containing 2)
- DCBLD2 (discoidin, CUB and LCCL domain containing 2)
- RPS12 (ribosomal protein S12)
- CRIM1 (cysteine rich transmembrane BMP regulator 1)
- JAK1 (Janus kinase 1)
- ADGRB3 (adhesion G protein-coupled receptor B3)
- MT2A (metallothionein 2A)
- PPP1R12A (protein phosphatase 1 regulatory subunit 12A)
- KLF7 (KLF transcription factor 7)
- ARHGAP5 (Rho GTPase activating protein 5)
- S100A9 (S100 calcium binding protein A9)
- RPL35A (ribosomal protein L35a)
- RPS6 (ribosomal protein S6)
- SRGAP1 (SLIT-ROBO Rho GTPase activating protein 1)
- SCAF11 (SR-related CTD associated factor 11)
- SKIC3 (SKI3 subunit of superkiller complex)
- ACTG1 (actin gamma 1)
- SPDYA (speedy/RINGO cell cycle regulator family member A)
- CLTC (clathrin heavy chain)
- POTEF (POTE ankyrin domain family member F)
- WSB1 (WD repeat and SOCS box containing 1)
- BPTF (bromodomain PHD finger transcription factor)
- LPP (LIM domain containing preferred translocation partner in lipoma)
- SLC5A3 (solute carrier family 5 member 3)
- TPR (translocated promoter region, nuclear basket protein)
- PKM (pyruvate kinase M1/2)
- RPL7A (ribosomal protein L7a)
- PRKCA (protein kinase C alpha)
- SOX4 (SRY-box transcription factor 4)
- OSBPL8 (oxysterol binding protein like 8)
- HSP90AB1 (heat shock protein 90 alpha family class B member 1)
- VPS13B (vacuolar protein sorting 13 homolog B)
- ENO1 (enolase 1)
- RNF19A (ring finger protein 19A, RBR E3 ubiquitin protein ligase)
- TTC3 (tetratricopeptide repeat domain 3)
- HSP90B1 (heat shock protein 90 beta family member 1)
- SBF2 (SET binding factor 2)
- ADAMTS6 (ADAM metallopeptidase with thrombospondin type 1 motif 6)
- LOC102724023 (glutamine amidotransferase class 1 domain containing 3B)
- RPTOR (regulatory associated protein of MTOR complex 1)
- PTPRG (protein tyrosine phosphatase receptor type G)
- UGCG (UDP-glucose ceramide glucosyltransferase)
- NR3C1 (nuclear receptor subfamily 3 group C member 1)
- CHD1 (chromodomain helicase DNA binding protein 1)
- SMAD3 (SMAD family member 3)
- ACTN1 (actinin alpha 1)
- TES (testin LIM domain protein)
- TM4SF1 (transmembrane 4 L six family member 1)
